# SIK1

Organism: Homo sapiens
Source: Harmonizome dataset LINCS L1000 CMAP CRISPR Knockout Consensus Signatures
Set type: gene perturbation
Association: gene-gene associations by differential expression of gene A following perturbation of gene B
Measurement: gene expression by L1000 assay

salt-inducible kinase 1.  (NCBI Entrez Gene Database, 150094)

Increased expression (250):
SSBP2, CXCL14, RPS4Y1, FHL1, ANPEP, PCNA, SCGB2A2, AKR1C3, TFPI, SCRG1, NELL1, PROM1, FABP7, SLC3A1, EFEMP1, NFIB, MGLL, CRYBG1, HBB, SLC6A8, SDC2, KDM5D, SLC37A4, SPARC, IMPA2,
MTCL1, FCGBP, HMGB2, GPX3, SCD, INSIG1, ID4, GSTM3, FADS1, LSM5, FGFR3, IGFBP5, CXCL12, MXRA7, BIRC5, PLPP3, CLU, MFAP5, TMT1A, AQP1, KCNJ16, HOPX, FSTL1, ITGAE, NNMT,
FABP4, CRIP2, ZBTB18, DHRS11, BAD, MAOA, MCAM, KANK2, KIF20A, SPINK2, MMRN1, DPYSL2, HADHA, BNIP3, TXLNA, FASN, PRKD3, PDGFRA, ASRGL1, KCTD12, ITGBL1, AMD1, NTRK2, TYMS, EIF1AY,
RBM3, ZNF83, ELOVL6, XPO7, LYZ, NFATC3, PPP1R3C, TNC, PITX3, RPA3, LYVE1, NETO2, LEPR, GLDC, FOXM1, CA2, DDX3Y, ENO1, HSD17B2, FXYD2, NAA40, FERMT2, ACKR3, FUBP1, ENO2,
TBL1XR1, MPHOSPH9, PBX1, LIMCH1, TP53, CUTC, BHLHE41, NOVA1, FJX1, TOX3, ADAM28, SLC25A1, RASA4, COPS7A, GPSM2, PCOLCE2, POGLUT2, PPARG, SYNM, HS3ST1, CD209, HELLS, LAMB1, SAP30, OLFM4,
HMGB3, HS2ST1, SPINT2, CRIM1, ADAM9, LMNB2, SORBS3, FBL, SRGN, NSD2, GINS2, PTP4A2, DLG5, ZNF395, SRPX, REG3A, VCAM1, COL4A2, KIF15, TSPAN4, CCNF, FBP1, GTSE1, XYLT1, PDZK1,
IRAK1, SCGB1D2, DCXR, EGLN3, ADIRF, CIAO3, JPT2, DLGAP5, CHRDL1, FBXO5, IGFBP4, GRAMD2B, BARD1, GRAMD4, SUB1, PPA2, KRT7, ALCAM, STAB1, CHMP6, TNIK, NUDT11, UNC119B, LSM3, AKAP7,
JADE1, ZNF329, AKR7A2, TRAPPC4, BICC1, TFDP1, ZFP36L2, NANOG, VWF, CEP15, FBN2, PRKCA, IMPDH2, GBE1, NES, LIG1, RFC4, ZSCAN18, PLK1, PPP1R14B, ALDH7A1, PCDH9, SACS, ERG, RPS6KA1,
PTTG1, ICMT, FKBP5, SFRP1, HLTF, LDOC1, IL17RB, FARP1, ADGRG6, THYN1, NF2, KRT20, AK4, MSANTD2, MELK, RAPSN, GBA3, KRT19, CDC25B, UBE2S, CRYAB, NUDT1, MACROH2A1, DCUN1D4, MCUB,
ZHX3, PHC1, CYP1B1, NAE1, HIP1R, SMARCA4, ZNF468, TXNIP, SEPHS1, ZW10, CDKN2C, GCNT1, LGR4, CRY1, PRDX2, UAP1, PRKDC, PMP22, SUMO3, RPS6KA2, RSAD1, LSM7, VPS13A, HMGB1, SNRPD2

Decreased expression (249):
IFI27, CHAC1, CFB, XIC, HSPA1A, ISG15, LGALS3BP, IFIT1, H2BC5, OAS1, CXCL8, LCN2, IFITM1, TNFSF10, ATF3, MX1, BST2, IFI6, CXCL10, JUNB, MICAL2, ASS1, CDKN1A, KLK10, WARS1,
IFIT3, PEG10, H2BC12, IFI44L, CD55, TNFAIP3, NR4A2, OAS2, GPRC5A, CEMIP, HMOX1, MVP, CCL20, IFI35, RSAD2, DSP, SVIL, PIEZO2, XAF1, DDIT3, TIPARP, RIGI, RELB, MEIS2, GCH1,
OPTN, LUM, KLK11, PPP1R15A, IFIH1, TRIM22, TYMP, EGFL6, USP18, IL1RN, HSPA6, SP110, STEAP1, SHTN1, PARP12, CXCL11, UBE2L6, ISG20, P4HA2, MAGEA3, HERC6, STK10, IRF9, DHRS2, SERPINA3,
BIK, WFDC2, DNAJA1, AZGP1, OAS3, H2AC6, ADAM10, ROBO1, RHOB, CD74, HLA-DQA1, GTPBP2, ACP3, PYCARD, AIM2, LAMP3, CTH, PRSS23, GATA6, NIBAN1, CNPY3, SLC38A2, SFRP4, SERPINB2, SAMD9,
EGR1, LBH, AHSA1, LYPD1, INPP4B, IFITM3, HSPH1, SSX1, CTSS, POLDIP2, MSRB2, NEFH, OASL, MLPH, MYO1C, S100A7, STAM, KYNU, CLDN1, ZFAND5, BTG2, NAV3, H2BC21, FOSB, PMAIP1,
IFI44, LEF1, PDZD2, LGALS8, MYD88, NVL, RTP4, BAZ2B, TSC22D1, IFIT2, RRS1, ARID4A, SEMA3B, CLGN, STAT6, RALB, SLPI, SGK1, EIF5, MAGEA12, MX2, IER5, MAL, TRANK1, YME1L1,
CYP4B1, INHBA, HSPA5, COCH, COL4A5, SLC6A14, ATP6V1D, VSNL1, TTC17, HERPUD1, FHL2, ARF3, FOSL2, RGS20, IFITM2, WT1, STAT1, SP100, ALDH1A3, DNAJB1, TMEM87A, TENT5A, FRS2, CITED2, ERGIC2,
COL16A1, CALB1, MBNL2, LRP4, FXYD3, CADM1, KRT6A, PRAME, BMP4, SPRR3, H2BC9, MOSPD1, MTX2, DNAJB2, RPS6KA3, HSPA2, HLA-DRB1, SLC19A2, IQGAP1, NAMPT, TAP2, TARP, SERINC1, PDLIM1, ZFP36,
MYC, CDH3, APOBEC3A, ASNS, CACNA2D2, ATP6V0E1, HSP90AA1, SDCBP, SRD5A1, PON3, WAC, SERPINB8, HDAC9, TMEM59, TRIP12, CEBPB, TAC1, CLEC2B, HERC5, TNFSF4, SAMHD1, ELL2, PCP4, IKBKE, MOAP1,
SEMA3C, SLC7A11, LIF, HSP90AB1, LAMC2, PCBD1, GADD45B, SST, LRRC15, PSAP, DNAJB9, ELMO1, FILIP1L, CCL5, HSPB1, MXRA5, TDRD7, PIGP, BYSL, SLC27A2, COL15A1, AMPD3, CHMP5, NUDT9

Link: https://ncbi.nlm.nih.gov/gene/150094
